# Sodium Salicylate_NCI-H2122

Organism: Homo sapiens
Source: Harmonizome dataset Tahoe Therapeutics Tahoe 100M Perturbation Atlas
Set type: drug perturbation
Association: gene-drug perturbation associations by differential expression of gene following drug perturbation
Measurement: gene expression by RNA-seq

Sodium Salicylate perturbation in NCI-H2122 cell line (Tahoe Therapeutics)

Increased expression (100):
PDE4D, HSP90AA1, ELF3, SPTBN1, VMP1, DSCAM, HSP90AB1, DCBLD2, HIVEP2, AKAP12, GBE1, MAST4, HNRNPA2B1, GPC6, ITGB1, ENO1, IGF2, PDLIM5, DNAJC5, EGFR, PABPC1, EZR, AKAP13, SIPA1L1, VIM,
MYOF, FNDC3B, KYNU, B4GALT5, RERE, ERRFI1, PLCB1, FAM107B, PSME4, TANC2, ITGA2, HNRNPU, RNF213, FRMD5, BACE2, FOXO3, ARID1B, CNKSR3, PLEC, TXNRD1, RAPGEF2, GPHN, FOXP1, FN1, PRRC2C,
UBC, SLC38A2, SMARCC1, VCL, DOCK5, RABGAP1L, NCOA3, FLNB, SERPINE2, OSBPL8, MAGI2, BABAM2, LRPPRC, QKI, HOOK2, IMMP2L, POLK, TBC1D8, AHNAK, GNB1, NPM1, PTGES3, KMT2E, NEDD4L, ABHD2,
MT2A, MBNL1, NF1, IGF1R, PTPN12, MEIS2, PLOD2, ADAM9, RPL19, TCF12, KRT17, H3-3B, ARL15, TM4SF1, ACTG1, LPP, ASCC3, TJP1, RYK, ANKRD11, HERC4, PHLDB2, MSN, RALGAPA2, MYO5B

Decreased expression (100):
GRB10, CEMIP, P4HA1, ATOSA, SAMD4A, FTL, DTNA, PICALM, EGR1, IFIT2, ASAP1, TLK1, PMAIP1, C6orf132, TXNIP, MMAB, COL6A3, RICTOR, LSAMP, LGALS3, NUP58, HMGA2, TMEM165, RCOR1, NEMF,
ZFC3H1, MBOAT2, NAP1L4, WSB1, ZNF638, PKN2, LRRFIP1, MAML3, RIOK3, PTK2, CYP1B1, KATNBL1, ABCG1, RNF149, BIRC6, GFPT1, DAAM1, SRPK2, CLIP2, RBM47, SACK1A, ERO1A, SETD5, PAG1, DLG1,
ISG20, RAB6A, TIMP2, F3, MAP4K4, ZBTB43, PPP1R15A, SRGAP1, RAI14, TAF1D, IFIT3, PARD6B, CSTB, INHBA, RPL35A, RPL18, POTEF, TANC1, EPB41L5, RBM25, S100A11, ATP2A2, GNAQ, HLA-B, RORA,
TET2, FRMD6, CADPS2, RIC1, PIP5K1A, GLS2, DNAJC3, PPP4R1, KIF16B, DYRK1A, MLLT3, ZFAND3, NFKBIZ, HP1BP3, BAIAP2L1, RIGI, ASAP2, TRIO, MXD1, GLCCI1, ZNFX1, NBEAL1, RPS17, SEMA3C, KDM3A
